# MYC KD HUMAN GSE5823 CREEDSID GENE 137 UP

Organism: Homo sapiens
Source: ChEA3 benchmark signatures
Content: genes that go up after a single transcription factor is knocked out, knocked down or overexpressed (GEO study)

Genes (309):
A1CF AACS AADACL2 ACTL9 ACTN3 ADAM1A ADAM32 ADCY10P1 ADSL AGRP AK9 AKAP7 ALDH16A1 ALG10 ALKBH1 AMER1 AMZ2P1 ANKRD30BP2 ANP32CP AP1M1 APOA4 APOL6 ARFGAP2 ARHGAP25 ARSK
ATAD1 ATAD3C ATP2B1-AS1 ATP6V1E2 ATRIP AVP B4GALNT1 BATF BEST4 BFSP1 BLOC1S3 BNIP1 CABLES2 CACNA1G CALCB CALML6 CASP3 CASR CATSPER1 CCDC185 CCDC24 CCL22 CD84 CDCA3 CERCAM
CFAP53 CHAT CHCHD1 CHI3L2 CILP2 CLCN7 CLEC14A CNFN COQ4 CORO1A CORO6 COX16 CPA6 CPB1 CPNE1 CXCR3 CYP2F1 DCP1B DDR1-DT DDX4 DEFB106A DHRS12 DHX8 DLL4 DLX1
DMPK DNAH7 DNAJB7 DSCC1 DSCR10 DTX2 DUSP21 DUSP23 E2F8 EBPL EGF EGLN3 EGR3 EMC3 EPHB3 ESPL1 ESRRA ESX1 EXOC3L2 FAM167B FAM217B FAM3A FAM53C FAM66D FBXL5
FCAMR FDXR FHOD3 FOXL2 FRAT2 GAPT GNL3 GOLGA8H GPR153 GPR83 GPRC5D GRIN2D GSC GTF2IRD1 HBEGF HERC2 HID1 HIP1R HMG20A HOXA1 HSD3B2 HYMAI IDI2 IGFL2 IGIP
IKBIP INHBC IRF2BP1 IRF6 KCNG3 KCNG4 KCNJ14 KDM1B KIAA1586 KLF17P1 KRTAP2-2 KTI12 LCN6 LEAP2 LENG9 LIMS2 LINC00311 LINC00668 LNPEP LRP8 LRRC2-AS1 LSMEM2 MAN1B1-DT MAPK1 MAT2B
MBOAT1 MC4R MCOLN3 MED27 MFAP3 MICU3 MIR17HG MRPS7 MTCH1 MYORG N4BP2L2-IT2 NCKAP5 NCOA1 NDUFAF7 NDUFV3 NEFM NEXN NLRP4 NMD3 NOP14 NPAP1 NPHP1 NPIPB5 NR2F2-AS1 NRG3
NT5C2 NTS NUDCD1 NXNL2 OAF OCM2 OR10J1 OR2B6 OSM PCDHGB7 PDSS1 PDZD4 PIGY PLEKHA4 PLPP4 POM121L9P PPM1J PREX2 PRR22 PRRT2 PRXL2C PXK RASGEF1A RAX2 RBP5
RDH12 RFX2 RGS22 RHOBTB1 RHOXF1 RNFT1 ROPN1L RPAP2 RPL15 SALL1 SBNO1 SCARB1 SCGB2B2 SCGB3A1 SCIN SCT SEMA5B SERPINA12 SERPINB11 SERPINB3 SGK3 SIX3 SLC15A1 SLC16A4 SLC22A12
SLC24A5 SLC25A44 SLC25A47 SLC30A3 SLC30A4 SLC34A3 SLC37A3 SLC46A1 SLC46A2 SLC50A1 SLC6A18 SLC8B1 SLFN11 SMAD5-AS1 SP7 SPAG6 SPANXB1 SPATA12 SPATA13 SPATS2L SPINK4 SPMIP8 SPO11 SQOR ST7-AS2
STAT4 STRN3 SULT1A2 SURF1 TAAR8 TAF9B TASOR TECTA TIGD6 TIMD4 TIMP4 TKTL2 TMC5 TMEM106A TMEM154 TMEM163 TMEM196 TMEM198 TMEM216 TOGARAM2 TPM1 TRAV8-3 TRIM67 TRIM8 TSC22D1-AS1
TSTD1 TTC22 TTC5 TTLL12 TTYH2 TXLNGY UBTD1 UCN UCN3 UEVLD UGT8 USP2 VPS18 VSIG10L WBP1 WDR43 WDR53 WDR64 WFDC2 WFDC6 XKR4 ZBED8L ZBTB20-AS1 ZDHHC11 ZDHHC14
ZNF417 ZNF556 ZNF570 ZNF687 ZNF721 ZNF749 ZPBP2 ZSWIM7 ZXDA
